CORO6
Homo sapiens, CM4AI KOLF21J CRISPRi Gene Perturbation Atlas, Harmonizome

Up-regulated genes (293):
ABCA10 ABCD2 ACTR3C ADARB2 ADH1A AGAP2 AKAP19 AKNAD1 APOBEC3G APOC4 ARHGAP31 ARL9 ARMH2 ASB12 ASTL ATOH1 ATP13A4 ATP1A4 AVPR1A B3GNT8 BATF2 BMP3 BRCC3 C11orf24 C11orf91
C16orf89 C19orf85 C1QTNF9B C2orf72 C2orf78 C3orf80 C5orf47 C6orf58 CALCA CALCRL CARD16 CARD9 CASTOR2 CCDC9B CCNI2 CD46 CD6 CD68 CD86 CDH5 CDHR5 CELF6 CITED1 CKM CLDN3
CLRN1 CLXN CMPK2 CNPY4 COL16A1 CPA5 CPB1 CPED1 CRX CSAG1 CSF3R CST7 CT55 CTCFL CTSL CTSV CTU1 CYP27B1 CYP4B1 DCXR DDTL DDX43 DEFB131B DENND1C DHFR2
DRAP1 DRC3 DUSP29 DUXB EIF3J EIF5A2 ELAVL4 ELMO3 ELSPBP1 ERI2 F2RL3 FBL FBXO39 FBXO47 FGFR2 FH FLRT2 FNDC7 FOXE1 FPR2 FREY1 GAGE10 GALR3 GGACT GJB1
GOLGA8Q GPN2 GRAP GYG1 H2AC12 H4C16 HAO2 HARS2 HAS1 HBA1 HCRTR1 HEXIM1 HK3 HMGB3 HMX1 HNF1A HNRNPC HSPA14 IL17REL ILF3 INF2 INHBC IRAK4 ITGA11 ITIH2
IZUMO4 KANK2 KCNE1 KCNK17 KCNMB1 KHDC3L KL KLHDC1 KLHL13 LAMTOR2 LMOD2 LOC124901449 LRRC14B LRRC46 LRRC73 LSM8 MAGEA4 MAGEE1 MARCOL MET MIXL1 MKRN3 MROH2A MRPL21 MS4A6E
MTCH2 MUC6 MYOM3 NBN NFIX NHSL1 NLRP5 NOTUM NPFFR2 NR2E1 NT5DC4 NTSR2 NUDT4B NUTM2A NUTM2B NYAP2 ODAPH OLIG2 OR14A16 OR2AT4 OR7D2 OVOL1 P2RX6 P2RY6 PAICS
PARK7 PCDHGA12 PDC PDILT PGBDF PGM5 PIGO PIK3R1 PIRT PNLDC1 PNLIPRP1 PNMA2 POP7 POU2AF1 PPIH PPP1R3C PRKAR2B PRM1 PRPH2 PRR15L PSG3 PSKH2 PWWP3B QRFP RABEP2
RAD21L1 RAP1GAP2 RAPSN RASGRF1 RASSF10 RGS22 RHCE RIC8B RIN2 RNF150 RTN4RL1 S100A13 SACK1F SACM1L SCN10A SCNN1B SERPINA12 SERPINB5 SERTM2 SETSIP SH3BP4 SLC22A24 SLC22A31 SLC22A9 SLC32A1
SLC6A12 SLC7A9 SLC9A1 SMIM47 SMKR1 SMLR1 SNTG2 SPINK9 SPMAP1 SPMIP9 SPOCK2 ST6GALNAC1 STEAP1 STK4 STX16 SULT2B1 TAB3 TAS2R30 TBATA TBPL1 TCEA1 TCN1 TEKT5 TGM3 TGM7
TKTL2 TMEM225B TMEM236 TMEM244 TMEM271 TMEM68 TMPRSS11A TMPRSS11E TMPRSS11F TOPAZ1 TPPP3 TSGA13 TSKS TSLP TTLL9 TXLNB TYRP1 UBE2W UPB1 UQCC6 USP40 USP54 USP6 VMO1 VSIR
WEE2 XAF1 XKR3 XPNPEP2 YPEL1 YWHAZ ZBED1 ZBTB11 ZC2HC1B ZC3H11C ZEB2 ZNF232 ZNF296 ZNF43 ZNF529 ZNF808 ZNF843 ZSCAN31
